Organism: Mus musculus
Source: Enrichr library RNAseq Automatic GEO Signatures Mouse
Set type: genes differentially expressed between conditions of a GEO RNA-seq study

Up-regulated or higher (250):
Acat3, Acot9, Acss1, Actn3, Adcy2, Adrm1, Agfg2, Agpat3, Agt, Akt2, Aldoa, Apba3, Araf, Arfgap1, Arl2, Arrdc2, Asb11, Asb5, Aup1, B3gnt8, B3gnt9, Bag6, Banf1, Bnip3, Brix1,
Bsg, C1qbp, Cacng1, Ccnk, Cct7, Cd24a, Cdkn1a, Cebpd, Cer1, Cimap1d, Cimip2a, Cirbp, Ckap2, Ckm, Cnbp, Cox16, Cox8b, Cpt1b, Ctsl, Dcxr, Dpm1, Dusp26, Eci2, Eda2r, Eed,
Eef2, Eepd1, Eif1, Eif2s2, Eif3e, Eif3f, Eif4ebp1, Eif5, Eif5a, Elac2, Elob, Fam110b, Fam53a, Fdft1, Fkbp5, Foxo1, Fth1, Gaa, Gabra1, Gbp9, Gcdh, Get4, Gfer, Glipr1, Gm10175,
Gm12191, Gm12250, Gm21972, Gm4332, Gm7293, Gm8797, Gpi1, Gpt2, Gpx3, Gpx4, Gsdme, Gstm2, Gtf2ird1, Gtf3c2, Gucd1, Gyg1, H3f3b, Hbp1, Herc6, Hint1, Hp, Hsd17b8, Iba57, Ifi44, Ifit1,
Ifitm3, Ift46, Igtp, Iigp1, Il4ra, Ip6k1, Ipo4, Irf7, Irgm2, Bri3, Kcna1, Kctd15, Klf10, Klhl8, Ksr1, Ly6a, Mad2l2, Malsu1, Map1lc3a, Map1lc3b, Marchf7, Mcmdc2, Mgst3, Mknk2, Mlycd,
Mmrn2, Mrpl14, Msh4, Mt1, Mt2, Mustn1, Mxd4, Mylk2, Myoz1, Naa25, Ndufa7, Nfkbia, Nip7, Nipsnap1, Noct, Npc1, Nr1d1, Oat, Ost4, Pam16, Per1, Pfkfb3, Pfkm, Pgls, Pink1,
Polr3e, Ppp1cb, Ppp1r1a, Ppp1r3c, Ppp6c, Prmt1, Proser1, Psenen, Psma3, Psma7, Psmb3, Psmb4, Psmb5, Psmd8, Ptov1, Ptp4a3, Pygm, Rab11b, Rab12, Rab2a, Rab7, Rabac1, Rabep2, Ranbp3, Rchy1,
Retsat, Rnd1, Rnmt, Romo1, Rorc, RP23-296K6.1, Rpl10, Rpl18, Rpl24, Rpl27-ps3, Rpl30, Rpl36, Rpl37, Rpl7a, Rps13, Rps15a-ps6, Rps19, Rps27, Rps27l, Rps27rt, Rtp4, Sap18, Sar1b, Saraf, Sccpdh,
Scn4b, Sf3b1, Sh3rf2, Sir2l1, Skp1, Slc25a25, Slc30a1, Slc3a2, Snrpb2, Snta1, Snu13, Sox4, Spryd7, Sqstm1, Stab2, Stard3, Stat1, Stat3, Stat5b, Stc2, Tbxas1, Tenm2, Tgtp1, Timm23, Tiparp,
Tm2d3, Tmem37, Tmem38b, Tob2, Trim30a, Trp53inp1, Ttc1, Ttll7, Tuba8, Txnip, Ubb, Ube2j2, Ubxn6, Uqcc5, Vezt, Vps33a, Vwa1, Washc1, Wnk2, Ythdf1, Zfand5, Zfp207, Zfp365, Zfp593, Zranb1

Down-regulated or lower (250):
Prdm8, Heg1, Ccr2, Ibtk, Sptbn1, Fbln2, Bdh1, Nes, Pcsk6, Filip1l, Wif1, Ptms, Llph-ps2, Pla2g2d, Pcdh7, Fkbp7, Abca9, Crispld1, Pard3b, Tchp, Arb2a, Fn1, Csf1r, Gm20716, Arhgef25,
Cd99l2, Golim4, Lztfl1, Paics, Arf2, Adam19, Ndufaf2, Cntln, Arid5b, Ralgapa1, Xirp2, Postn, Psd3, Ntn4, Wipf1, Ptprd, Ptprb, Ppm1k, Dpysl3, Gas1, Pgm1, Lama4, Fcrl2, Myadm, Myoc,
Lcor, Rgs2, Gm2058, Lrrc14b, Siglech, Abi3bp, Smarca2, Clybl, Pcolce2, Daam1, Calu, Akap6, Kmt5a, Fos, Ecm2, Ghdc, Zfp703, Egr1, Myh10, Vegfc, Plxdc2, Ca3, Sh3bgr, Hebp2, Skil,
Ddr2, Igfbp5, Npepps, Scg3, Col14a1, Lpar1, Adamtsl3, Angptl7, Slco5a1, Gm21596, Clec7a, Mmrn1, Itgb1bp2, Fabp5, Tiam1, Abca8a, Itgbl1, Trim39, Fras1, Cish, Smoc2, Pabpc1, Sesn3, Aspn, 2510009E07Rik,
Ptn, Col6a2, Krcc1, Zeb2, Sema6a, Slamf7, Gm28053, Medag, Ppp6r1, Vegfa, Casp8, Kctd12b, Mybpc1, Runx1, Fam20b, Irs1, Itsn1, Itih5, Ccn3, Grb14, Gm14584, Celf4, Dnm1l, Mterf2, Gpc6,
Ccn4, Chodl, Nid1, Cd55, F13a1, Scaper, Cilp, Col1a1, Lifr, Pank1, Vps13a, Psip1, Hba-a2, Steap3, Apex2, Retnla, Prg4, Hbb-bs, Cd163, Kcnc1, Thbs4, Lmod3, Cybb, Tppp3, Snca,
Runx2, Hipk2, Mylk4, Srcap, Cabin1, Rhobtb1, Vps13c, Col12a1, Gm28439, Bdnf, Pcsk5, Fmod, Zdhhc8, Cfh, Ets1, Lrrcc1, Angptl1, Bltp2, Ltbp4, Slc5a3, Timp2, Lrtm1, Irf2bpl, Rnase4, Mgl2,
Lnpk, Gltp, Zfpm1, H2-Ab1, Stk39, Dusp18, Nck1, Ola1, Taco1, Rgs7bp, Cdh13, Itgb1, Septin7, Stmn2, Slfn9, Fcgr2b, Plcb4, Grn, Dbt, Dcaf1, Emc2, Pid1, Hycc2, Setx, Rock2,
Dock2, Bmp2, Rab6b, Arpc1b, Kank2, Hmgn5, Kitl, Epb41l2, Mrc1, Hbb-bt, Oxct1, Htra1, Sh3kbp1, Msl3, Enpp4, Vim, Rflnb, Trib1, Rab8b, Tnmd, Acat2, Cacna2d2, Sox9, Bbof1, Ighm,
Col11a1, Tbc1d1, Vit, Sacs, Optc, Bdp1, Gm38393, Col1a2, Ppfibp2, Nrep, Reln, Csmd2, Nudt4, Actc1, Dpt, Jcad, Sparc, Igsf10, Hrc, D430041D05Rik, Pdxk, Gm17132, Lrch3, Col8a1, Rin2

Set: Paeonia Lactiflora Wasting Donwnregulations GSE147613 2
Study: GSE147613
